# Genes Up-Regulated In Expression In The Heart Of Mbnl1 KO Myotonic Dystrophy Mice GSE39911

Organism: Mus musculus
Source: Enrichr library HDSigDB Mouse 2021
Set type: gene signatures collected for Huntington's disease research
Resource: https://www.hdinhd.org/

Genes (44):
Ppp2r1b, Astn2, Ccno, Nckap1, Rec8, Sfrp2, Sprr1a, Slc3a1, Rxfp1, Pdzk1ip1, Uchl5, Oas3, Prkg2, Nrep, Rpl34, Dtna, Kcna4, Vwc2, Hoxa1, Sec61a2, Stab2, Cabcoco1, Cdk16, Cry1, Manba,
Scn4b, Hoxd9, Dbp, Ccl25, Agbl4, Slc46a3, Opn3, Sema3a, Ciart, Klhl7, Pcp2, Prepl, Ccni, Zdhhc24, Erlec1, Hmmr, Rmc1, Ppef1, Dstn

Study: GSE39911
